apigenin
Homo sapiens, Harmonizome dataset LINCS L1000 CMAP Chemical Perturbation Consensus Signatures

A trihydroxyflavone that is flavone substituted by hydroxy groups at positions 4', 5 and 7. (Chemical Entities of Biological Interest Ontology, CHEBI_18388)

Set type: small molecule perturbation
Association: gene-small molecule associations by differential expression of gene following small molecule perturbation
Measurement: gene expression by L1000 assay

Increased expression (1):
TIPARP
